Gene list: Vitamin A Deficiency C0042842 rat GSE1600 sample 359
Species: Rattus norvegicus
Database: Enrichr library Disease Perturbations from GEO
Study: GSE1600
Set type: genes differentially expressed in disease samples or models against controls
Resource: http://www.ncbi.nlm.nih.gov/geo/

Up-regulated or higher (265):
Krt8, Glyatl2, Ubxn1, Lbp, Echs1, Sult1a1, Cd63, Hpd, Map1lc3b, Ube2j2, UGT2B17, Myrf, B2m, Slc25a3, Ass1, Atp1a1, Creg1, Kmo, Arf4, Prodh2, Igfbp1, Grn, Rab5b, Ucp2, Plg,
Asl, Pitpnb, Ca5a, Dnpep, Rpl10, Nr1d2, Cyp2c23, Cltc, Ugt2b1, Oas1a, Slc25a5, Furin, Lamtor1, Klf6, Ech1, Hgs, Cox7b, mt-Co1, Cyp4a1, Cox6a1, Dbp, RT1-Da, Xdh, Naca, Cps1,
Aldh1a7, Agtr1a, Cdo1, Bsg, Pzp2, Glud1, Gchfr, mt-Nd1, Apoe, Clec4f, Krt18, Ndufc2, Ctsl, Nrbp1, Hsd17b13, Ttpa, Ugt2b15, Pla1a, Il6r, Sds, Cyp2d1, Eci1, Cldn3, Gns, Decr1,
Ntf3, Gpt, Slc27a2, Got1, Abcb4, Ptma, mt-Nd5, Hmgcl, Sult2a1, RT1-Db1, Hnrnpf, Aldh1a1, Serpina7, Mug1, Eef2, Slc37a4, Tmem59, Eef1a1, Ubb, Sdc1, Apoc4, Spp2, Lipa, Slc3a2, Map3k1,
Baat, Fdx1, Fn1, Atp6ap1, mt-Cytb, Ak3, Mgat1, Arf6, Mtarc2, Paics, Rps25, Akr1c14, Idh2, Acox2, Apoh, Mt1a, Abat, Myadm, Dmbt1, RT1-Cl, Ambp, Proc, Hnf4a, Cth, Itih4,
A2m, Hsd17b2, Rara, C1qb, Mat1a, Aprt, Kng2, Sult2a2, Cyp17a1, A1I3, Prkd3, Fbp1, Pigr, Cyp2c12, Cyp3a18, Gstm2, Ywhah, Man2b1, Pls3, Hspa8, Itih3, Ttc36, F2, Dusp6, Tdo2,
RT1-Ba, Tmem205, Arg1, Rabac1, Gne, Selenop, Ugt1a5, Fah, Eif4a2, RT1-Bb, Pxmp2, Ttr, Ahcy, Pdk2, Sdc4, Atp1b1, Aldh6a1, Ndrg2, Gls2, Cyp1a1, Clu, Ugt2b37, Gpx1, Serpina3m, Ptp4a1,
Tf, Apoa1, Agxt, Alb, Ehhadh, Vim, mt-Nd2, Serpina3n, Lcat, Ifitm3, Mt2, Akr1d1, Bhmt, Aldob, Polg2, Serpina4, Cyp2e1, Adh1c, F9, Ctss, Abhd14b, F10, Cst3, Galt, Crtap,
Psma2, Fcgrt, LOC688090, Cd14, Cyp2a1, Slc40a1, Pc, Serpina3l, B4galnt1, Fgg, Rpl6, Mug6, Aqp9, Myl12a, Sephs2, Psmd2, Vcp, Aldoa, Btg1, Lgals3, Cyp2d2, C4b, Klf9, Fuca1, Rpl18a,
Kng1, Gde1, Spink1, Rpl30, Cyp2d3, LOC100363671, Etnk2, Bgn, Gc, Sult2a6, mt-Co3, App, Cxxc5, Rps18, Sparcl1, Slc6a13, Uox, Sult1c2al1, Cd74, Dmgdh, Hp, Rbp4, Fgb, Slco2a1, Id2,
Cpt1a, Fabp1, Tnfrsf1a, Gaa, Fga, Hnrnpk, Hsp90ab1, Apcs, Ece1, Tmsb4x, mt-Co2, Cfb, Nr1d1, Gjb1, mt-Nd4

Down-regulated or lower (333):
Aadat Abcc6 Abcd3 Acaa1b Acadl Acadm Acat2 Acly Acsl4 Acsl5 Actb Actg1 Afm Ak4 Akr1a1 Akr7a2 Akr7a3 Alad Alas1 Alas2 Aldh1l1 Aldh2 Aldh3a2 Aldh7a1 Amacr
Apoa2 Apoa4 Apoc1 Apoc3 Apom Aqp8 Arf1 Atp5f1b Atp5mc1 Atp5pb Atp5po Auh Avpr1a Azgp1 Bdh1 C1r C1s C4bpa C4bpb C8b C9 Ca3 Calr Calu Capns1
Cat Cd81 Cebpb Ces1c Ces1d Ces1f Cmtm6 Copz1 Cox5a Cox5b Cox8a Cp Cpt2 Crip2 Csad Csnk2b Ctsc Cul2 Cyb5r3 Cyp1a2 Cyp2a2 Cyp2b1 Cyp2b15 Cyp2b2 Cyp2c11
Cyp2c13 Cyp2c22 Cyp2c6 CYP2C6V2 Cyp2c7 Cyp3a2 Cyp3a23-3a1 Cyp3a9 Cyp4a2 Cyp4f1 Cyp4f6 Cyp51 Dad1 Dbi Dcaf11 Ddt Decr2 Dhcr7 Dio1 Dynlrb1 Ebp Elob Eno1 Epb41l4b Ephx1
Erp29 Errfi1 Faah Fabp5 Fabp6 Fabp7 Fasn Fau Fdps Fkbp11 Fth1 Ftl1 G0s2 G6pc1 Gabarap Gabarapl2 Gamt Gapdh Gck Gckr Ghr Glul Gm2a Got2 Gpd1
Gpx4 Gsta1 Gsta5 Gstm1 Gsto1 Gstt1 Gulo Hacl1 Hao2 HBA1 Hbb-b1 Hdlbp Hmgcs1 Hpn Hpx Hsd17b6 Hsd3b5 Hspa5 Hspe1 Idi1 Igf1 Igfals Insig1 Itga1
Kctd13 Khk Kynu Ldha Ldhd Lgals9 Litaf Hbbl1 LOC100361259 Cyp2c7l1 LOC100362049 LOC100363434 Rps24l7 LOC257642 Hba-a3 Mup4l1 RT1-T24-4 Ndufs6 LOC687048 Rpl32l3 Stmp1 Lss Lyve1 Maob Map1lc3a
Mbl1 Mbl2 Mdh1 Mgst1 Mgst3 Mif Morf4l2 Mpc1 Msmo1 Mtch2 Myl6 Ndufa3 Ndufa8 Ndufb3 Ndufb6 Ndufb9 Ndufc1 Ndufv3 Nedd8 Nme2 Oat P4hb Pabpc4 Papss2 Pbsn
Pcbd1 Pck1 Pdia3 Pdia6 Pdlim1 Pebp1 Pemt Pgk1 Pgm1 Pgrmc1 Pklr Plin2 Pomp Pon1 Ppdpf Ppia Ppib Ppp2r5a Prdx1 Prdx2 Pros1 Psap Ptms Pttg1ip Rab11fip3
Rack1 Rbp1 Bkgd Rpl8l1 RGD1562409 Rpl12l2 Rgn Rnase4 Rpl10a Rpl11 Rpl12 Rpl13a Rpl17 Rpl17-ps1 Rpl18 Rpl19 Rpl21 Rpl22 Rpl24 Rpl26 Rpl27 Rpl27a Rpl28 Rpl29 Rpl3
Rpl31 Rpl35 Rpl36al1 Rpl37 Rpl41 Rpl7a Rpl8 Rpl9 Rplp0 Rplp2 Rpn1 Rpn2 Rpp21 Rps10 Rps11 Rps12 Rps15a Rps16 Rps17 Rps19 Rps2 Rps23 Rps26 Rps27a Rps27l
Rps29 Rps3 Rps3a Rps4x Rps6 Rps7 Rps8 Rps9 Rpsa RT1-CE12 RT1-CE16 Rup2 Scd Scly Sec61b Serp1 Serpina1 Serpina6 Serpind1 Sh3gl3 Slc16a1 Slc22a1 Slc22a7 Slc25a1 Slc26a1
Slc35b1 SLCO1A2 Sod1 Sord Sqstm1 Ssr4 St6gal1 Sult1e1 Sult1b1 Sult1c3 Suox Taldo1 Tecr Thrsp Tkfc Tkt Tmbim6 Tmed10 Tmed2 Tmem53 Tmt1b Tprg1l Tpt1 Trap1
Tsc22d1 Tufm Uba52 Ubc Upb1 Uqcr11 Uqcrc2 Vtn Ybx1 Zfp36l1
